Gene list: CPC008 PC3 24H-BRD-K19410523-10.0
Species: Homo sapiens
Database: Enrichr library LINCS L1000 Chem Pert
Set type: genes differentially expressed after treatment with a drug or compound
Resource: https://clue.io/

Up-regulated or higher (44):
- CREB1 (cAMP responsive element binding protein 1)
- CAV1 (caveolin 1)
- HLF (HLF transcription factor, PAR bZIP family member)
- ARHGEF3 (Rho guanine nucleotide exchange factor 3)
- HTR5A (5-hydroxytryptamine receptor 5A)
- CDKN2D (cyclin dependent kinase inhibitor 2D)
- ARHGAP22 (Rho GTPase activating protein 22)
- ACSF2 (acyl-CoA synthetase family member 2)
- GRN (granulin precursor)
- NQO2 (N-ribosyldihydronicotinamide:quinone dehydrogenase 2)
- HEBP1 (heme binding protein 1)
- RSU1 (Ras suppressor protein 1)
- PLEKHH3 (pleckstrin homology, MyTH4 and FERM domain containing H3)
- ARHGAP19 (Rho GTPase activating protein 19)
- AKT1 (AKT serine/threonine kinase 1)
- ATF1 (activating transcription factor 1)
- NPEPL1 (aminopeptidase like 1)
- REEP4 (receptor accessory protein 4)
- IFNW1 (interferon omega 1)
- DLGAP4 (DLG associated protein 4)
- DTX2 (deltex E3 ubiquitin ligase 2)
- STAT1 (signal transducer and activator of transcription 1)
- CLN5 (CLN5 lysosomal BMP synthase)
- ATXN10 (ataxin 10)
- GHR (growth hormone receptor)
- DSG2 (desmoglein 2)
- CCHCR1 (coiled-coil alpha-helical rod protein 1)
- KCNK5 (potassium two pore domain channel subfamily K member 5)
- PLXDC1 (plexin domain containing 1)
- DCAF11 (DDB1 and CUL4 associated factor 11)
- ADH5 (alcohol dehydrogenase 5 (class III), chi polypeptide)
- CA14 (carbonic anhydrase 14)
- PKLR (pyruvate kinase L/R)
- DLEC1 (DLEC1 cilia and flagella associated protein)
- HLTF (helicase like transcription factor)
- CAPN9 (calpain 9)
- CACYBP (calcyclin binding protein)
- ANKRA2 (ankyrin repeat family A member 2)
- PLXNA1 (plexin A1)
- HNRNPH3 (heterogeneous nuclear ribonucleoprotein H3)
- RREB1 (ras responsive element binding protein 1)
- KIRREL1 (kirre like nephrin family adhesion molecule 1)
- ARHGAP28 (Rho GTPase activating protein 28)
- AK2 (adenylate kinase 2)

Down-regulated or lower (9):
ACTL8 AP1S1 BABAM2 BRCA2 EED EID1 LPGAT1 PHC1 RMC1
